# EGFR knockdown 96h A549

Organism: Homo sapiens
Source: Enrichr library L1000 Kinase and GPCR Perturbations
Set type: genes differentially expressed after knockdown, knockout, mutation or overexpression of the named gene
Resource: https://clue.io/

Up-regulated or higher (300):
EFNB1, PRDM10, SLC2A4, GRIN2B, BSDC1, FBXW10B, HERC4, INSRR, EPHA5, ZNF695, EFCAB14, NBR2, RAD52, CHRNB4, TECPR2, OR7C1, ARHGEF16, FLJ13224, LOC100130331, GCKR, SCN9A, LOC647070, POM121L2, CCDC87, SENP5,
LOC100130741, ARHGDIG, LINC00588, BRAP, ELSPBP1, PCDHA5, EPHA7, SLC18A3, SLC22A17, VCPIP1, PROZ, PNLIPRP1, KCNH1, PCDHA10, ALOX15, EPM2A, BBLN, PSORS1C1, POU4F2, ADAMTS12, GATA2, KIF25, LOC646934, ADCY9, KIAA1614,
GTPBP10, BPY2, B4GALNT1, TUSC2, FBXL18, RFPL1S, PTGER1, CRYBA4, CASP2, HECW1, PIK3R3, CNTN5, GRM5, ACSL6, WBP4, ITGAM, E2F2, EFCAB6, IKZF1, HTR2A, TLL1, MAGEB4, DNAH3, GP6, ETV6,
PRO2012, RND2, RPA4, IMPG2, DTNA, CCT8L2, JPH2, KLF17P1, SLC6A2, BTG4, AVPR1B, C9orf40, THPO, CTAGE1, ADAM22, CNOT4, MCF2, KCNA10, ZNF41, AP3B2, TMEM8B, RUNDC3A, DOP1A, SHC1, MGAT3,
CHRNB3, BTRC, IFT54, PLAAT2, ASMT, NR2E3, RBPJL, TRPC2, GDNF, SP2, LY6G6E, TUBA8, RGS12, ZNF44, LOC100134713, IGH, KCNK10, CPLX2, CLN8, VPS13B, ZFR2, TEC, ZXDB, SMR3A, GFOD3P,
ZNF471, DLGAP1, KDM4A, TRAPPC6A, CNGB1, AP4M1, LINC03124, PCDH11Y, TNKS, DMP1, DLK2, GDAP1L1, ZNF446, SCRN3, ZNF225, H2AC15, KISS1, SOS2, CELA2B, TXLNG, CDKN2D, FBXO2, SPACA1, RFX3, TUBB1,
LOC441204, LATS1, ARHGEF12, IL17A, CACNA1G, ADARB2, GRIK2, LYN, TMOD2, NOP14-AS1, WRNIP1, CPT2, NAT8B, VPS33A, SPATA31C2, ZNF355P, SPOCK3, EPO, EEA1, ASIP, TLX2, SYN3, SCIN, ZNF205-AS1, TAAR2,
SNX13, PCDHGB6, NKX2-5, DNAJC4, RAPGEF2, RFX1, L3MBTL1, HRH2, TNNI3K, TBC1D30, WNT8B, HEXA-AS1, KCNJ14, CAPN11, PRKAR1B, PLA2R1, SAMD14, HPS1, GON4L, EMX1, GPX5, ANGPTL8, ANKRD55, BTN2A3P, KCNV1,
CDH8, GRIA1, SLC4A5, TECTA, KIF1A, GNG3, ZNF154, PCYT1B, PEX5L, AKAP5, GPR162, DOCK3, URB1, CNOT2, PRR14L, UNC13A, DKFZP434C153, AKAP6, CUL3, GRM7, TRIM15, ATP1B2, CADPS, RNF185, PAX3,
DNAJC6, NFAT5, GRK4, LYRM2, PPP4R4, ASIC2, ITGA9, XKR8, TBC1D29P, SLC6A5, NTN3, MMACHC, GRIK1, ADGRB2, RGS6, OR7E19P, NUDT3, DLG1, KEAP1, KIF26B, FOXE3, AGPAT4, TRPV5, ZNF175, SACK1E,
RMC1, DPY19L1P1, MECP2, NPY2R, MAML3, TAF11, PSKH1, HERC2, TSHZ2, ST8SIA3, DHX8, LIG4, PRDM12, AIPL1, GPR75, SHC3, S1PR2, SMR3B, UGGT2, IDUA, FLJ11292, FSCN2, SRGAP3, CASP10, SOCS1,
C5AR2, IZUMO4, PPFIA3, TAS2R14, H4C13, DDR1-DT, TMEM144, ZNF287, SEMA3E, SYF2, ADRA1A, PCDH11X, FAM131B, MMP27, ARL15, GRIA4, STK38, MAGEB3, OR1E1, KRT8, TNFRSF4, NBR1, ESR2, IFNA6, MOG

Down-regulated or lower (300):
AARSD1, ABI2, ABRAXAS2, ACP1, ADAM19, ADAM20, ADCY10, AMELY, ANAPC1, APBB1, APOBEC2, APPL1, ART3, ATAD5, ATXN7L1, AUNIP, AVPR2, BARX2, BASP1, BCAN, BEAN1, BIRC5, BMP10, BRF1, BUB1,
C11orf16, C1orf159, CAPN10, CASKIN2, CATSPERG, CCDC85B, CCIN, CCNA2, CCNB2, CD8B, CEACAM21, CEACAM3, CEBPB, CENPA, CENPM, CEP250, CGGBP1, CHAF1B, CHRD, COL19A1, COLGALT1, COPS7B, CREBZF, CRYBB2P1, CST8,
CUTC, CXCR3, CXXC1, DDX28, DDX51, DNAJB12, DPYSL2, DRD4, DRG1, DRG2, EDN2, EEF1A1, EEF1A2, EEF1AKMT2, EEF1G, EGFR, ERCC8, ESRRB, ETNK2, EXOSC2, FAM110D, FAM66D, FASTKD2, FGF17, FGF23,
FH, FLJ20712, FOXA2, FOXB1, G6PD, GAPDH, GCM1, GFER, GJA8, GJA9, GLE1, GMEB1, GOSR1, GOSR2, GPN1, GPR107, GPR39, GSN-AS1, GTF3C2, GTSE1, GUCY1A2, H2AC16, H4C4, H4C6, HACL2,
HAUS5, HJURP, HMGB1, HNF1B, HPS4, HTR1D, HTR7P1, IFT122, IHH, IL17RC, IMMT, INE1, ITSN2, JAK3, JPT2, KBTBD4, KCNC4, KCNIP2, KIF1C, KLHL7, KLK13, KLK14, KLK15, KRT3, KRT81,
KRT8P12, KRTAP5-9, LAG3, LARGE1, LFNG, LIG3, LIMD1, LIMK1, LMO1, LPP, LRRC75B, LZTS1, MAP3K10, MAP3K9, MBTPS2, MLL4, MOS, MRPS11, MT1X, MTHFR, MYBPC3, MYF6, MYH13, NAA80, NCAPH,
NCAPH2, NCBP1, NDUFA2, NDUFA9, NDUFAF5, NECTIN1, NF2, NIN, NIPSNAP1, NKTR, NOL10, NOL12, NRF1, NRP1, NRP2, NUDT7, NUP160, OBP2A, OGFR, ONECUT2, OPRL1, OR10C1, OR2H2, OTOR, P2RY1,
P2RY10, PADI1, PAK4, PCIF1, PES1, PFN1, PHF8, PIGO, PIGQ, PITX3, PIWIL2, PKMYT1, PLA2G2E, PLK3, PLK4, POLDIP3, POLR2F, POU3F1, POU3F4, PPP1R37, PRSS53, PSMB6, PSMD4, PVR, PYY,
QPCTL, RAB3IL1, RAD51, RAD51B, RAN, RBMXL2, RECQL5, RGS11, RNASEH1, RNASEH2B, ROBO4, RPL13A, RPL19, RPL21, RPL23A, RPL24, RPL27, RPL30, RPL32, RPL41, RPL7A, RPL9, RPLP0, RPLP1, RPN1,
RPS10, RPS12, RPS13, RPS15A, RPS16, RPS18, RPS21, RPS27, RPS29, RPS3A, RPS4X, RPS6, RPS7, RPSA, RRP7A, RTCB, S100A6, SCAND2P, SCN10A, SCN7A, SCUBE3, SEC22A, SF3A1, SFI1, SGF29,
SIGLEC7, SLC15A1, SLC5A5, SLC7A5, SLC9A7, SMAD9, SMG6, SNTB2, SPDL1, SPECC1L, SRPK3, SRRT, SRSF7, SSTR1, ST3GAL4, STOML2, SULT1B1, SUV39H1, TAAR3P, TACR1, TADA2A, TAF9B, TBC1D2B, TFAP4, TFIP11,
THOC5, THTPA, TIMELESS, TMEM214, TNK1, TOP3A, TRAF2, TRAIP, TRIM3, TRMU, TSC2, U2AF2, UBOX5, ULK4, UQCR10, VAMP5, VIPR2, VOPP1, WDR55, XRCC6, ZBTB48, ZBTB7C, ZFP37, ZNF197, ZNF592
